# GSE150679 CdCl2 F Postnatal 1D Mm Liver

Organism: Homo sapiens
Source: Enrichr library Diabetes Perturbations GEO 2022
Set type: genes differentially expressed in disease samples or models against controls
Resource: https://appyters.maayanlab.cloud/#/Gene_Expression_T2D_Signatures

Down-regulated or lower (152):
FAM171B ABCC12 CD300C CXCL1 FUT2 NGF CNGA3 EFCAB9 CHIT1 HTR1D USP43 ARTN PCDHGB2 SPHKAP B4GALNT2 TRIM5 DMRTB1 HCAR1 OSBP2 NANOG AVIL MANSC4 NRG2 PCDHGA3 SULT1C2
ZMYND15 HENMT1 BMP8A NANP MEOX1 NKX2-3 TEX14 AFF2 FBXO24 FA2H SLC22A13 GLP2R BTNL9 GIMAP7 HCRTR2 ZIC5 ATF7IP2 NLRC5 SLC38A11 FOXS1 CLDN8 CPA2 TNFSF13 SELE RAB6B
FBLN7 SFMBT2 SVOPL FOXR1 JMJD7 HOXD4 STAC2 TNFRSF14 ADRB3 IGFLR1 TMEM121 BCL2L15 MYBPH ATP2B2 CABP7 VTCN1 RSPH4A GPC5 PHF24 GUCA1A DCST2 STK32B CALY DNAAF19 ADNP
LGALS12 MYBPHL NACAD WNT10B GRIN2C TFF2 ANGPT4 FBXO47 ZIC4 UGT1A10 ZPBP USP26 TRPV5 ADAMTS3 STRA8 NODAL CCL22 GAL3ST2 FGF3 PCDHGA12 ZC3H12A UGT1A8 FXYD3 NDP KLHL29
GABBR2 GPR45 ADGRD1 PODNL1 GABRP GBP6 ATP13A5 BOLL KLK14 WDR49 MORN5 L3MBTL1 GCNT3 CABP1 RAPGEF5 ADGRF3 ALPK1 AKAP3 LRRC75B NEIL2 GNG13 SLC29A4 RGS4 ANKRD37 LANCL3
RIMS2 RHO CCDC160 CACNA1G IL4I1 AP3B2 DLL3 ADGRA1 FUT1 ST8SIA3 SERPINE1 SIX3 MAP9 GRIA4 ITGB8 CCDC24 TIPE3 PLCXD3 FAM124B NCR1 IFI44L CDH23 RNF151 KLHL10 GABRG1
CES5A FBXL16

Study: GSE150679
